Set: Pelitinib
Species: Homo sapiens
Database: Enrichr library LINCS L1000 Chem Pert Consensus Sigs
Set type: genes differentially expressed after treatment with a drug or compound
Resource: https://maayanlab.cloud/sigcom-lincs/#/Download

Up-regulated or higher (233):
ABHD4, ABL1, ADIRF, AGT, AIMP2, ALDH6A1, ALOX5, AMZ2, ANKMY2, ANP32B, ANPEP, ARMCX6, ASAH1, ASNS, ASS1, ATF3, ATF4, ATP5MC2, ATRAID, AURKA, AVPI1, BANP, BEX3, BHMT, BLNK,
BLVRB, BSCL2, CAST, CBR3, CBS, CCDC90B, CCNB1IP1, CCPG1, CEBPB, CEBPG, CEP70, CHAC1, CHKA, CLDN7, CLIC4, CNDP2, COX7A2L, CRYAB, CTBS, CTH, CXCL14, DACH1, DDIT3, DDIT4, DNASE2,
ECI1, ECM1, EFHD1, EIF2AK1, EIF2S2, EIF4EBP1, EIF5, ELF3, ELF5, ENOPH1, ENPEP, EPB41L4B, EPHX1, ESRP1, ETNPPL, EVI2A, EXOSC8, FABP1, FAH, FAHD2A, FBXW4, FKBP11, FOXM1, FPR1, FTH1,
GALNT12, GDF15, GGCT, GMDS, GNAS, GNPDA1, GOLPH3L, GOT1, GREM1, GREM2, GTF2IRD1, GTF3A, GTPBP2, HAX1, HMG20B, HMOX1, HOXC10, HS1BP3, HSPBAP1, HTATIP2, ICA1, ICAM3, ID1, IDO1, IFI44L,
IFIT1, IFIT2, IFIT3, IFITM1, IFRD1, IFT27, IMPA2, INHBE, JCHAIN, KRCC1, LAGE3, LARP6, LEFTY1, LMCD1, LMO4, MBP, MCUR1, METTL5, MFAP3L, MID1IP1, MME, MMP3, MOCOS, MTHFD2, MTIF2,
MUC2, MXRA8, MYBL1, MYO1D, NCOA1, NDE1, NEBL, NEK3, NGRN, NMRK1, NNMT, NQO2, NSL1, NUDT1, NUPR1, OAS1, OLFML3, PADI2, PAN2, PBLD, PCK2, PDE4DIP, PENK, PFN2, PHGDH,
PHYH, PIR, PLAAT3, PLBD1, PLEKHB1, PLEKHF1, PLK1, POGK, PPFIBP2, PPM1H, PPT1, PRIM1, PRODH, PROM1, PRSS8, PRUNE2, PSAT1, PSMB9, PSPH, PSRC1, PTER, PXMP2, PYCR1, R3HDM4, RAB32,
RAD23A, RAP1GAP2, RBM34, RMI1, RNASEH2A, RNF13, RPA3, RPP38, RRAGC, RTN3, S100P, SCD, SEMA5A, SEPHS1, SERPINA6, SERPINI1, SH3YL1, SHMT2, SIRT5, SLC1A4, SLC1A5, SLC2A10, SLC38A1, SLC3A2, SLC67A1,
SLC7A1, SLC7A11, SLC7A5, SLC7A7, SPINK1, SPINK4, SQSTM1, STC2, STEAP1, STXBP2, SUPT3H, TCEA1, TECR, TGIF1, TJP3, TMEM260, TNFAIP6, TPBG, TRAF5, TRAPPC3, TRIB3, TSC22D3, TYROBP, UPP1, VAMP4,
VPS72, WASHC3, WDR41, WIPI1, XBP1, XPOT, ZDHHC4, ZNF32

Down-regulated or lower (248):
MREG, FAM3C, GRK5, PRKAR2B, ARHGDIB, SFTPD, SMS, IRS1, DMD, SERPINB7, NEFH, SERPINA5, CAV1, SETBP1, LAMC2, DUSP5, SFTPB, NR2F2, STAR, FABP7, NID1, F3, PTPRE, CD74, PEG3,
HOPX, STX1A, CEMIP2, EOGT, OPN3, RGS5, CHGB, MYLK, CCN1, TGM2, KCNK3, DUSP6, GSTM3, SOX4, MLXIP, DUSP4, SPON1, ZBED2, SPRR2B, RPS4Y1, TNC, APOD, EFNB2, PALMD, TUBB6,
LAMA4, TFRC, DCBLD2, GPD1L, LTF, JUN, FILIP1L, S100A7, FHOD3, MACF1, STK17A, TBX3, SEMA3A, SEMA3C, BCLAF1, GPRC5A, ALDH1A3, DDX24, ASPH, RBP1, TSPYL1, YTHDF2, MOAP1, SFTPA2, OAT,
CFI, BTBD3, PRG2, CD93, CAV2, MARCKSL1, GPX3, EIF5A, RRM2, AKAP12, EIF4G1, A2M, TBC1D9, EIF1AY, LYPD3, MYC, PALLD, FOSB, TRIB2, C3, FGFBP1, RAB38, BNIP3L, GYS1, ITPR1,
PHLDA2, COCH, SELENOP, LGALS3BP, PHLDA1, CTR9, HSPA8, GBE1, ENC1, CXCL8, TIPARP, MGLL, SERPINB4, WWTR1, RAPGEF4, SERPIND1, AMD1, CD44, CDC50A, ASCL1, TBC1D4, F2R, SLIT2, SPARC, THBS1,
TM4SF1, STOM, MALL, NR4A1, TUBA1A, SPTBN1, TMEM45A, SCEL, IER3, CADM1, UGCG, CDC42EP4, AOX1, SIK1, JAG1, SELENOT, SPRY4, SACS, NOTCH2, EMP1, EREG, ADGRL2, CTNNB1, NDNF, SERPINB3,
TGFBR2, ALDH1A2, TNFRSF21, ADGRF5, MMP9, C7, CTSZ, LAMB1, RFTN1, TMEM100, TNFSF10, ELP1, MGP, FOSL1, CPM, TNFAIP3, CSGALNACT1, FASTKD5, SMAD3, LTBP2, TOP1, CCL20, NR4A2, SPRR1B, SLC43A3,
GNG12, NRP1, RPS6KA3, PCYOX1, SPARCL1, CLCA2, CD83, TCF4, MSMB, FBXW7, TMX4, SPRY1, S100A8, AMIGO2, TIMP3, CTNNAL1, SERPINB2, ADAM19, ADAMTS1, KCTD12, PLK2, LIF, KRT6B, SCGB1A1, TSPAN5,
DST, LIPG, AREG, ARHGEF3, DEGS1, PTHLH, IGFBP2, MATN2, RAI2, FGD6, CD59, TFPI, TACC1, SINHCAF, EGR3, RGS2, PMEPA1, ADH1B, KRT6A, BMP2, NDRG1, ITGA6, SERPINE2, NR2F1, LGMN,
NT5E, TACSTD2, NETO2, CDH2, SFRP1, LYZ, CCN2, CCL19, PERP, RAPGEF2, DLD, PLAT, NRIP1, TSPAN6, TNIP1, ELK3, MCAM, KLF10, SC5D, NT5DC2, IRF8, SEC23A, SRPX
